Mifepristone_HepG2/C3A
Homo sapiens, Harmonizome dataset Tahoe Therapeutics Tahoe 100M Perturbation Atlas

Mifepristone perturbation in HepG2/C3A cell line (Tahoe Therapeutics)

Set type: drug perturbation
Association: gene-drug perturbation associations by differential expression of gene following drug perturbation
Measurement: gene expression by RNA-seq

Increased expression (100):
- PLIN2 (perilipin 2)
- APOB (apolipoprotein B)
- PLOD2 (procollagen-lysine,2-oxoglutarate 5-dioxygenase 2)
- FN1 (fibronectin 1)
- ERRFI1 (ERBB receptor feedback inhibitor 1)
- SPTBN1 (spectrin beta, non-erythrocytic 1)
- SAMD4A (sterile alpha motif domain containing 4A)
- FBF1 (Fas binding factor 1)
- DSPP (dentin sialophosphoprotein)
- GBE1 (1,4-alpha-glucan branching enzyme 1)
- STAU1 (staufen double-stranded RNA binding protein 1)
- AFDN (afadin, adherens junction formation factor)
- GPC3 (glypican 3)
- TF (transferrin)
- DST (dystonin)
- ENO1 (enolase 1)
- ABCA1 (ATP binding cassette subfamily A member 1)
- AGAP1 (ArfGAP with GTPase domain, ankyrin repeat and PH domain 1)
- MAP4K4 (mitogen-activated protein kinase kinase kinase kinase 4)
- RERE (arginine-glutamic acid dipeptide repeats)
- DSCAM (DS cell adhesion molecule)
- UBR4 (ubiquitin protein ligase E3 component n-recognin 4)
- EEF2 (eukaryotic translation elongation factor 2)
- DLC1 (DLC1 Rho GTPase activating protein)
- ZFAND3 (zinc finger AN1-type containing 3)
- FNDC3B (fibronectin type III domain containing 3B)
- HSP90AB1 (heat shock protein 90 alpha family class B member 1)
- PEG3 (paternally expressed 3)
- PTPRM (protein tyrosine phosphatase receptor type M)
- RBM39 (RNA binding motif protein 39)
- MACF1 (microtubule actin crosslinking factor 1)
- P4HA1 (prolyl 4-hydroxylase subunit alpha 1)
- GMDS (GDP-mannose 4,6-dehydratase)
- DOCK4 (dedicator of cytokinesis 4)
- VMP1 (vacuole membrane protein 1)
- PCBP2 (poly(rC) binding protein 2)
- ITGAV (integrin subunit alpha V)
- LDHA (lactate dehydrogenase A)
- FOXN3 (forkhead box N3)
- AHNAK (AHNAK nucleoprotein)
- TRIO (trio Rho guanine nucleotide exchange factor)
- CANX (calnexin)
- RPL4 (ribosomal protein L4)
- DYNC1H1 (dynein cytoplasmic 1 heavy chain 1)
- EXT1 (exostosin glycosyltransferase 1)
- MYH9 (myosin heavy chain 9)
- ITGB1 (integrin subunit beta 1)
- NCOR1 (nuclear receptor corepressor 1)
- WWC2 (WW and C2 domain containing 2)
- ARHGEF12 (Rho guanine nucleotide exchange factor 12)
- ARFGEF3 (ARFGEF family member 3)
- BNIP3 (BCL2 interacting protein 3)
- NPEPPS (aminopeptidase puromycin sensitive)
- ASPH (aspartate beta-hydroxylase)
- YAP1 (Yes1 associated transcriptional regulator)
- SNTB1 (syntrophin beta 1)
- FAM107B (family with sequence similarity 107 member B)
- KIAA1217 (KIAA1217)
- HIVEP2 (HIVEP zinc finger 2)
- SQSTM1 (sequestosome 1)
- CSDE1 (cold shock domain containing E1)
- PTK2 (protein tyrosine kinase 2)
- PRAG1 (PEAK1 related, kinase-activating pseudokinase 1)
- HDLBP (high density lipoprotein binding protein)
- CRIM1 (cysteine rich transmembrane BMP regulator 1)
- MAN1A1 (mannosidase alpha class 1A member 1)
- PTTG1IP (PTTG1 interacting protein)
- FMNL2 (formin like 2)
- SBF2 (SET binding factor 2)
- VCL (vinculin)
- TBC1D22A (TBC1 domain family member 22A)
- HNRNPA1 (heterogeneous nuclear ribonucleoprotein A1)
- ACSL5 (acyl-CoA synthetase long chain family member 5)
- HNRNPA2B1 (heterogeneous nuclear ribonucleoprotein A2/B1)
- ATXN1 (ataxin 1)
- MAP4K3 (mitogen-activated protein kinase kinase kinase kinase 3)
- NIPBL (NIPBL cohesin loading factor)
- WAC (WW domain containing adaptor with coiled-coil)
- PGK1 (phosphoglycerate kinase 1)
- PHF3 (PHD finger protein 3)
- KIF5B (kinesin family member 5B)
- MKLN1 (muskelin 1)
- IPO7 (importin 7)
- CNOT1 (CCR4-NOT transcription complex subunit 1)
- CEMIP2 (cell migration inducing hyaluronidase 2)
- SIK3 (SIK family kinase 3)
- GFPT1 (glutamine--fructose-6-phosphate transaminase 1)
- IGF2BP2 (insulin like growth factor 2 mRNA binding protein 2)
- PABPC1 (poly(A) binding protein cytoplasmic 1)
- RYBP (RING1 and YY1 binding protein)
- GPAM (glycerol-3-phosphate acyltransferase, mitochondrial)
- KIZ (kizuna centrosomal protein)
- CPEB4 (cytoplasmic polyadenylation element binding protein 4)
- PSME4 (proteasome activator subunit 4)
- CORO1C (coronin 1C)
- NEDD4L (NEDD4 like E3 ubiquitin protein ligase)
- PDIA6 (protein disulfide isomerase family A member 6)
- CAMTA1 (calmodulin binding transcription activator 1)
- RB1CC1 (RB1 inducible coiled-coil 1)
- HNRNPR (heterogeneous nuclear ribonucleoprotein R)

Decreased expression (100):
- IGF2 (insulin like growth factor 2)
- SERPINA3 (serpin family A member 3)
- MT2A (metallothionein 2A)
- RPL37A (ribosomal protein L37a)
- SERPINE1 (serpin family E member 1)
- SERPINA1 (serpin family A member 1)
- RPLP1 (ribosomal protein lateral stalk subunit P1)
- RPS12 (ribosomal protein S12)
- RPS6 (ribosomal protein S6)
- TIMP1 (TIMP metallopeptidase inhibitor 1)
- TMSB10 (thymosin beta 10)
- RPS8 (ribosomal protein S8)
- RPL11 (ribosomal protein L11)
- RPL26 (ribosomal protein L26)
- RPL35A (ribosomal protein L35a)
- RPS19 (ribosomal protein S19)
- FTL (ferritin light chain)
- RPS17 (ribosomal protein S17)
- TPT1 (tumor protein, translationally-controlled 1)
- C3 (complement C3)
- RPL23 (ribosomal protein L23)
- RPLP2 (ribosomal protein lateral stalk subunit P2)
- RPL31 (ribosomal protein L31)
- RPL9 (ribosomal protein L9)
- IGFBP1 (insulin like growth factor binding protein 1)
- RPS3 (ribosomal protein S3)
- RPL37 (ribosomal protein L37)
- HMGA1 (high mobility group AT-hook 1)
- RPS24 (ribosomal protein S24)
- RPL18 (ribosomal protein L18)
- RPL34 (ribosomal protein L34)
- RPS27A (ribosomal protein S27a)
- RPL36 (ribosomal protein L36)
- MAML2 (mastermind like transcriptional coactivator 2)
- RPS14 (ribosomal protein S14)
- RPS29 (ribosomal protein S29)
- GDF15 (growth differentiation factor 15)
- RPL17-C18orf32 (RPL17-C18orf32 readthrough)
- RPL5 (ribosomal protein L5)
- RPL19 (ribosomal protein L19)
- CAMK2N1 (calcium/calmodulin dependent protein kinase II inhibitor 1)
- B2M (beta-2-microglobulin)
- ITGA2 (integrin subunit alpha 2)
- RPL30 (ribosomal protein L30)
- ISG15 (ISG15 ubiquitin like modifier)
- RPL12 (ribosomal protein L12)
- RPL27 (ribosomal protein L27)
- EGR1 (early growth response 1)
- RACK1 (receptor for activated C kinase 1)
- APOA1 (apolipoprotein A1)
- APOE (apolipoprotein E)
- PTMA (prothymosin alpha)
- RPS21 (ribosomal protein S21)
- RPS10 (ribosomal protein S10)
- IFI6 (interferon alpha inducible protein 6)
- MARCKS (myristoylated alanine rich protein kinase C substrate)
- RPL13A (ribosomal protein L13a)
- S100A9 (S100 calcium binding protein A9)
- HSP90AA1 (heat shock protein 90 alpha family class A member 1)
- RPLP0 (ribosomal protein lateral stalk subunit P0)
- RPL27A (ribosomal protein L27a)
- AKAP12 (A-kinase anchoring protein 12)
- ACSL4 (acyl-CoA synthetase long chain family member 4)
- RPS25 (ribosomal protein S25)
- SLC38A2 (solute carrier family 38 member 2)
- SOX5 (SRY-box transcription factor 5)
- AMBP (alpha-1-microglobulin/bikunin precursor)
- GNAS (GNAS complex locus)
- IFITM1 (interferon induced transmembrane protein 1)
- RPS16 (ribosomal protein S16)
- CST3 (cystatin C)
- TFPI (tissue factor pathway inhibitor)
- PDGFB (platelet derived growth factor subunit B)
- LOC112694756 (uncharaterized LOC112694756)
- CEBPD (CCAAT enhancer binding protein delta)
- APOA2 (apolipoprotein A2)
- S100A6 (S100 calcium binding protein A6)
- IFITM3 (interferon induced transmembrane protein 3)
- RPS5 (ribosomal protein S5)
- COX4I1 (cytochrome c oxidase subunit 4I1)
- APOC1 (apolipoprotein C1)
- HLA-A (major histocompatibility complex, class I, A)
- RPL7 (ribosomal protein L7)
- NME2 (NME/NM23 nucleoside diphosphate kinase 2)
- NKD1 (NKD inhibitor of Wnt signaling pathway 1)
- RPL28 (ribosomal protein L28)
- EEF1B2 (eukaryotic translation elongation factor 1 beta 2)
- IFITM2 (interferon induced transmembrane protein 2)
- RPS27 (ribosomal protein S27)
- LYZ (lysozyme)
- ATP1A4 (ATPase Na+/K+ transporting subunit alpha 4)
- SLC38A1 (solute carrier family 38 member 1)
- ENAH (ENAH actin regulator)
- RPL35 (ribosomal protein L35)
- LCN2 (lipocalin 2)
- ATP5F1E (ATP synthase F1 subunit epsilon)
- S100P (S100 calcium binding protein P)
- RNF213 (ring finger protein 213)
- RNASET2 (ribonuclease T2)
- RPL38 (ribosomal protein L38)
